CRCGN008_HEPG2_24H:A07
Homo sapiens, Harmonizome dataset Carcinogenome Chemical Perturbation Carcinogenicity Signatures

2,6-dinitrotoluene 39.4 um perturbation at 24 h in HEPG2 (Carcinogenome)

Set type: small molecule perturbation
Association: gene-small molecule perturbation associations by differential expression of gene following small molecule perturbation
Measurement: gene expression by L1000 assay

Increased expression (54):
- MLLT11 (MLLT11 transcription factor 7 cofactor)
- CBR3 (carbonyl reductase 3)
- E2F2 (E2F transcription factor 2)
- BACE2 (beta-secretase 2)
- MSRA (methionine sulfoxide reductase A)
- INPP4B (inositol polyphosphate-4-phosphatase type II B)
- CAPN1 (calpain 1)
- ST3GAL5 (ST3 beta-galactoside alpha-2,3-sialyltransferase 5)
- ABCC5 (ATP binding cassette subfamily C member 5)
- HERC6 (HECT and RLD domain containing E3 ubiquitin protein ligase family member 6)
- ADGRE5 (adhesion G protein-coupled receptor E5)
- DYNLT3 (dynein light chain Tctex-type 3)
- ALDOC (aldolase, fructose-bisphosphate C)
- P4HTM (prolyl 4-hydroxylase, transmembrane)
- PLS1 (plastin 1)
- UBQLN2 (ubiquilin 2)
- ARL4C (ARF like GTPase 4C)
- CCDC92 (coiled-coil domain containing 92)
- TIAM1 (TIAM Rac1 associated GEF 1)
- MAPKAPK5 (MAPK activated protein kinase 5)
- C2CD2 (C2 calcium dependent domain containing 2)
- SQOR (sulfide quinone oxidoreductase)
- GATA3 (GATA binding protein 3)
- STAT5B (signal transducer and activator of transcription 5B)
- NENF (neudesin neurotrophic factor)
- SPTAN1 (spectrin alpha, non-erythrocytic 1)
- UBE2A (ubiquitin conjugating enzyme E2 A)
- PEX11A (peroxisomal biogenesis factor 11 alpha)
- CSK (C-terminal Src kinase)
- SRC (SRC proto-oncogene, non-receptor tyrosine kinase)
- MTERF3 (mitochondrial transcription termination factor 3)
- CCL2 (C-C motif chemokine ligand 2)
- IKBKE (inhibitor of nuclear factor kappa B kinase subunit epsilon)
- PEPD (peptidase D)
- BPHL (biphenyl hydrolase like)
- HLA-DMA (major histocompatibility complex, class II, DM alpha)
- SSBP2 (single stranded DNA binding protein 2)
- ADH5 (alcohol dehydrogenase 5 (class III), chi polypeptide)
- LAGE3 (L antigen family member 3)
- TBP (TATA-box binding protein)
- TIPARP (TCDD inducible poly(ADP-ribose) polymerase)
- LGALS3BP (galectin 3 binding protein)
- PMM2 (phosphomannomutase 2)
- EHBP1L1 (EH domain binding protein 1 like 1)
- KLHDC2 (kelch domain containing 2)
- MBOAT7 (membrane bound acylglycerophosphatidylinositol O-acyltransferase MBOAT7)
- PLSCR3 (phospholipid scramblase 3)
- DAZAP1 (DAZ associated protein 1)
- SATB1 (SATB homeobox 1)
- ARHGEF18 (Rho/Rac guanine nucleotide exchange factor 18)
- MYLIP (myosin regulatory light chain interacting protein)
- CYCS (cytochrome c, somatic)
- PRKDC (protein kinase, DNA-activated, catalytic subunit)
- LOC122526780 (uncharacterized LOC122526780)

Decreased expression (148):
TM9SF3 COG7 RPS5 PPP2R3C IARS2 LDHD TIMM9 PCNA INPP1 TSEN2 NGRN TOR1A PKIG GNAS DDIT4 SNCA PSMD10 PECR CAB39 SCAND1 SAR1B RPS12 ASCC1 ZMIZ1 ALDH1A1
CCNB1 IFT52 RPS19 COMMD1 RPL18 RPS29 RPS24 RPL26L1 RPS4X RPL9 LAMP5 RPS3A MRPL33 POLL RPS17 RPL29 EEF1A1 RPS11 RPS18 RPL23A RPL41 FRAT1 SLC28A1 TXNDC9 RPS16
OXA1L RPS10 PRIM1 PPP4C SESN1 DHTKD1 PPP1R16B TRMT2B TARS2 TPT1 RNF2 RPS15A ACSM5 VLDLR TEP1 RPL13A TIMM10 SLC35A5 RPLP1 PABPC1 TULP1 GOLT1B RPS13 PIK3R3 FAM246A
RPL7A AK6 PALB2 PLIN3 TASL RAP1A UFSP2 GMFG COX7B LILRA4 SHOC2 RPS7 GTPBP8 RPS21 RPS23 TEX10 RPL39 NOTCH4 POMT2 RPL12 HSD17B11 KDM3A RPLP2 TAOK1 RPL10A
FOXJ3 CLDN5 RPL32 CYP2R1 CLN8 LAPTM5 RPL27A CD163L1 DBF4B GTF3C3 RPL3 LAMTOR5 PLVAP SH3D19 RPLP0 PLAG1 UBC RANBP17 ERCC1 TCTN3 SLC12A8 PIH1D1 RPL17-C18orf32 HSPA6 ADAMTS13
EIF3I XYLT1 RPS27A GINS4 TP53TG5 CYP46A1 DCTN5 NPR1 BABAM2 RPL27 TWF2 MYH15 COQ7 PHAF1 SSR4 GLB1L CD70 RPL14 HDAC11 CRK PAFAH2 HMHB1 GNA14
